# SKIL

Organism: Homo sapiens
Source: ChEA3 benchmark signatures
Content: genes that change after knockdown of a transcription factor in a lymphoblastoid line

Genes (600):
A4GALT, AAR2, ABCB4, ABCG1, ABITRAM, ABLIM1, ACSL1, ACSL5, ACSM3, ACTA2, ACTN4, ACTRT1, ADAM19, ADGRG5, ADRB2, AEN, AGMAT, AGRN, AHCYL2, AHR, AHSP, AIF1, AIMP2, AKR1A1, AKR7A2,
ALS2, AMMECR1L, ANAPC7, ANKRD9, ANO9, AP1B1, APOBEC3C, ASH2L, ATP5MC1, ATP6V0A2, ATP6V1D, ATP6V1H, ATXN1, B2M, BABAM1, BAIAP2L1, BCAP31, BCAR3, BCL2L2, BCL7B, BET1, BEX2, BEX3, BNIP2, BTBD2,
BZW2, C12orf43, C14orf93, C1orf56, C22orf46P, C6orf136, C9orf40, CACNA1A, CACTIN, CALR, CAPRIN1, CASD1, CBLL1, CBR4, CCDC134, CCDC22, CCDC92, CCDC97, CCNB1IP1, CCNE2, CCNH, CD53, CD70, CD83, CDC16,
CDIN1, CDK5RAP1, CEL, CENPT, CEP135, CEP55, CEP72, CERS6, CHAMP1, CHCHD6, CHEK1, CHI3L2, CHLSN, CHMP4A, CHMP4C, CHRNA2, CLN6, CLP1, CMBL, CMTM7, CNDP2, CNN2, CNOT1, CNOT3, COG6,
COPB2, COQ7, CSTF2T, CTDNEP1, CTDSPL2, CTSV, CUEDC2, CUL1, CXCR3, CXCR5, CYB561A3, CYB561D2, CYB5R1, CYB5R4, CYBRD1, DAD1, DCAF15, DCLRE1A, DDOST, DDR1, DDX17, DDX19B, DDX54, DEGS1, DGKD,
DGUOK, DHPS, DHRS1, DLD, DMXL2, DNAAF2, DNTTIP1, DPM2, DPYS, DRAP1, DVL3, DYM, DYNC2I1, EIF2B5, EIF2S2, EIF3L, EIF4ENIF1, ELK1, ELOVL6, EML3, ENO2, ENTPD1, EOGT, EPM2A, ESD,
ETNK1, EZH2, FAAH2, FAIM, FAM168B, FBXO16, FBXW2, FBXW9, FCER2, FCRL4, FCRLA, FGF11, FHL2, FIBP, FKBP1A, FLI1, FLNA, FLNB, FOSL1, FSCN1, FTSJ1, FUT8, FXYD5, GALK1, GAMT,
GAPT, GAS2, GBGT1, GCN1, GDF15, GEMIN2, GFOD1, GGTLC1, GIPC1, GLOD4, GNAS, GOLGA4, GON7, GPER1, GPHN, GPR153, GPR18, GPR34, GRM2, GRPEL1, GTF2E2, GTF3C6, GUF1, H2BC5, HDAC3,
HELLS, HEPH, HEXIM2, HIBCH, HJURP, HMBS, HMGN1, HNF4G, HNRNPDL, HPS6, HSDL2, HSPA4L, HSPA8, IDI1, IGIP, IGSF8, IL4I1, ILRUN, INKA1, INPP5E, INSM1, INTS12, ITIH1, JAM2, JAZF1,
KAT6A, KAZALD1, KDELR2, KDM3B, KIAA1328, KIF5B, KLHL13, KLHL9, KMO, KMT2C, KNTC1, KRABD4, KXD1, LARP4, LCNL1, LETMD1, LHFPL6, LIAS, LIG3, LITATS1, LMAN2, LMTK3, LPCAT3, LPGAT1, LPIN1,
LRP8, LRPAP1, LRRC56, LRRC61, LRRC8B, LRRK2, LSM3, LTBP3, LY86, M6PR, MAD2L1BP, MAML1, MAP1LC3A, MAP1LC3B, MAP2K2, MAP3K1, MAP3K4, MAP7D2, MARCKSL1, MAST2, MAZ, MCRS1, MDC1, MED22, MED30,
MFHAS1, MIPEP, MIR877, MLKL, MLST8, MMAA, MOAP1, MON1B, MPI, MPPE1, MPST, MR1, MRPS18A, MSX1, MT1F, MTA3, MTCH2, MTFR1L, MTHFR, MYADM, NAA16, NAPSB, NARF, NCAPG, NCK1,
NDRG1, NDUFS3, NEDD1, NEK6, NEO1, NEURL3, NFKBID, NICN1, NLRP2, NME1, NMT1, NOLC1, NRAS, NSD3, NSG2, NSUN3, NTPCR, NUDT16L1, NUDT16L2P, NUDT2, NUMA1, NUP37, OAS2, OCEL1, OR2W3,
OSER1, OTUD6B, P2RY10, PABPC4, PAN3, PAOX, PARS2, PATE3, PATL1, PBX3, PBX4, PCMT1, PCNA, PDLIM5, PDLIM7, PDZD8, PEA15, PEX11A, PEX6, PFKM, PGGT1B, PHF1, PHF10, PHF21A, PHLDA3,
PHLPP1, PHLPP2, PIGP, PIK3CB, PIK3CD, PIP4K2C, PITPNB, PITX1, PLEKHA1, PLEKHG1, PLIN2, PLIN5, PLPP5, PLXNB1, PLXNB2, PMF1, POLQ, POLR2E, PPM1E, PPOX, PPP2CB, PRCP, PRDM8, PRKAG2, PRKAR2A,
PRKCI, PRMT5, PRMT6, PROSER1, PSMA2, PSMC4, PSMD7, PSTK, PTPN12, PURB, QARS, QKI, RAB11FIP1, RAB31, RAD50, RAP1GDS1, RAP2C, RAPGEF2, RAPGEF5, RASA1, RBM10, RBM15, RBM27, RBM43, RBPJ,
RCC2, RCHY1, RFC4, RFLNB, RFNG, RHNO1, RHOF, RIPK2, RIPK4, RNASE6, RNASEL, RNF103, RNF130, RNF168, RNF216P1, RPL13AP6, RPP25, RPS15, RPS19, RPS21, RPS27A, RPS6KA4, RRP7A, RSBN1L, RTL8A,
RUBCN, RYK, S100A10, S100A11, S100A6, SAE1, SAR1B, SAXO6, SCAND1, SCPEP1, SEC61A1, SERPINB9, SERTAD3, SGTA, SH2B2, SH2D1A, SH3BP2, SH3RF1, SHKBP1, SHLD1, SIGIRR, SIL1, SLC25A42, SLC25A46, SLC30A9,
SLC38A1, SLC39A14, SLC39A8, SLC5A6, SLC9A3-OT1, SLC9A7, SLCO4C1, SLCO5A1, SMC4, SMIM19, SMIM30, SNAP47, SNHG1, SNHG6, SNORA14B, SNORD12C, SNORD13, SNRPB, SNX27, SNX30, SNX33, SNX5, SOCS2, SORT1, SOX4,
SPAG6, SPDYE7P, SPECC1, SPECC1L, SPRED1, SPRYD4, SRP68, SRSF4, SSRP1, STAT5A, STK11, STK26, STX17-AS1, STX1B, STX5, STXBP2, SYT11, TADA3, TATDN2, TBC1D22A, TBX15, TCF20, TCHP, TECR, TESK2,
TFG, TGFBR3, THUMPD1, TIMM9, TJP2, TLE4, TM9SF4, TMCC3, TMEM100, TMEM106A, TMEM120A, TMEM127, TMEM169, TMEM183A, TMEM242, TMEM256, TMEM8B, TMEM9, TMOD3, TMUB1, TNFRSF11B, TNFRSF1B, TNFSF10, TNPO3, TNRC6A,
TOP2B, TOR3A, TOX4, TRAF3IP2, TRAPPC8, TRIM24, TRIM38, TRMT112, TRMT2A, TSC22D2, TSLIG3C, TSPAN14, TSPAN9, TST, TTC3, TUBB2B, TUBD1, TUFM, TXN, TXNDC11, TYMS, UAP1, UBA7, UBAP2L, UBE2Q1,
UEVLD, UGT2B7, UNC50, UNC93B1, UQCC4, USH1G, USP22, USP6NL, UTS2, VCL, VPS16, WDR20, WEE1, WIPF1, WIPI2, XCL1, XPA, XPOT, XRN1, YEATS4, YIF1A, YIPF5, YPEL3, YPEL5, ZBTB32,
ZBTB38, ZBTB5, ZDHHC5, ZFC3H1, ZFP69B, ZMAT2, ZMAT3, ZMYM3, ZNF140, ZNF174, ZNF217, ZNF232, ZNF331, ZNF350, ZNF358, ZNF385A, ZNF512B, ZNF607, ZNF611, ZNF613, ZNF688, ZNF691, ZNF746, ZNF76, ZW10
